# BRD-A68065211_2-[(chloroacetyl)(3-chlorophenyl)amino]-N-cyclohexyl-2-pyridin-3-ylacetamide_HA1E_6.0_h_10.0_um

Organism: Homo sapiens
Source: Harmonizome dataset LINCS L1000 CMAP Signatures of Differentially Expressed Genes for Small Molecules
Set type: small molecule perturbation
Association: gene-small molecule associations by differential expression of gene following small molecule perturbation
Measurement: gene expression by L1000 assay

Increased expression (94):
1060P11.3, ABCA8, ACKR3, AKAP9, ARC, ASNS, ATF3, ATM, BAG3, BCL6, BSG, CA2, CADM1, CCNL1, CD55, CDKN1A, CFD, CHI3L1, CLCA4, CLEC2B, CLU, COL11A1, CPE, CRABP1, CXCL8,
CYP51A1, DDIT3, DDIT4, DENND1B, DLG1, DNAJB1, DNAJB9, EGR1, ENPP1, EVI2A, FGL2, FN1, GADD45B, GAGE3, GLUL, GPNMB, HERPUD1, HILPDA, HMGCS1, HMOX1, HSPA1A, HSPA6, HSPH1, ID1, INSIG1,
IRAG2, JUN, JUND, KIF5C, KLHL21, KLHL24, KRT23, MAN1A1, MFAP5, MMP1, MMP3, MMP9, MXI1, NCF1C, NEAT1, NELL2, NFIL3, NUPR1, OSBPL1A, PCSK6, PEG3, PLBD1, PLIN2, RABGAP1L, RBP4,
REEP5, RGS16, RNF13, SELENOP, SERTAD2, SLC38A1, SOBP, SST, STC2, TF, THBD, TIMP3, TMSB15A, TRA2A, VEGFA, XIST, ZG16, ZNF586, ZNF91

Decreased expression (97):
ABCF3 ACBD3 ACTN1 ANXA3 ARHGAP29 ATP6AP1 AURKA B3GNT1 BAG5 BICD2 BLVRA BST2 CBR3 CCNA2 CCNF CD58 CD59 CDC123 CDCA4 CDH2 CDKN1B CENPA COL4A3 DAPK1 DDX3Y
DLG5 DNMT3B EFNB2 ELK3 FXYD2 FZD7 GALNT2 GLRX GPX1 HOXA10 HOXA5 HOXB6 HOXB7 HOXC6 HPGD IGFBP4 IGFBP6 KANK2 KIF2C KIFBP LASP1 LGALS3BP LYPLA1 MAGED1 MET
MGLL MGST2 MSH6 NACC2 NIPSNAP1 NISCH NME4 NMI NPY NR2F2 NSDHL NUP62 OXTR PATZ1 PCGF2 PDZK1 PIP4K2B POLE2 PRPF4 PRSS23 PSPH RAB11A RAB3B RBM47 RBPMS
RPS4Y1 RRAGA RRP1B SACM1L SACS SERPINB9 SERPINE2 SLC16A4 SLC3A1 SRP54 SUV39H1 TBC1D16 TCN1 TGFBR2 TGM2 TLR4 TNC TRAPPC4 TRIM32 USP22 ZBTB18 ZNF185
